Gene set: Timecourse Hepatocytes Paracetamol Treatment GSE132368 1
Species: Mus musculus
Database: Enrichr library RNAseq Automatic GEO Signatures Mouse
Study: GSE132368
Set type: genes differentially expressed between conditions of a GEO RNA-seq study

Up-regulated or higher (250):
2810021J22Rik, 3000002C10Rik, 4931414P19Rik, A430033K04Rik, Accs, Acot6, Adgrg2, Adora2a, Agk, Alox5ap, Ang, Angptl4, Apof, Apol7e, Arrdc1, Arrdc2, Atg14, Atp8a1, Atxn7l1, Azin2, BC023105, Bco2, Blcap, Bok, Bst2,
Btbd3, C730034F03Rik, Ca5b, Cacnb4, Cars1, Catsper2, Ccdc167, Ccdc17, Ccl24, Ccr5, Cd63, Cenpo, Cep15, Cfap126, Cfap20, Chac1, Chchd6, Chst12, Chsy3, Cidec, Cln8, Coq4, Cpne8, Ctsc, Cxcl1,
Cxcl9, Cyp2d37-ps, Cyp3a41b, Ddx28, Depp1, Dhrs3, Dock11, Dync2li1, E2f8, Enc1, F3, Fam107b, Fam3c, Fgf21, Fgl1, Fhit, Fpgs, G0s2, Gbp2, Gbp3, Gbp6, Rgs16, Gdf15, Ggct, Gimap5,
Gm10036, Gm10052, Gm10297, Gm14305, Gm21244, Gm28043, Gm3222, Gm43110, Gm5776, Gm7334, Gm8797, Gm9493, Gmds, Gmfg, Grhpr, Grk4, Gsdmd, Guca1a, Gucd1, Gvin2, H2-DMb1, H2-Eb1, H2-Q2, H2-T23, Hdac10,
Hmgn2, Hmox2, Hp, Hpcal1, Hyal2, Ifi27, Ifi27l2b, Ifitm3, Igfbp1, Il18bp, Il1r1, Il1rn, Ing2, Insig2, Ip6k2, Iqcg, Jaml, Klf10, Klf11, Klrk1, Ldha, Letm2, Lgalsl, Lix1l, Lrg1,
Lurap1l, Ly6d, Mad2l2, Maf1, Maged2, Mettl17, Micu1, Morc4, Mt2, Mtnr1a, Mycl, N4bp2l1, Nagk, Nfkbil1, Ninl, Nme7, Nol3, Nxn, Oas1b, Ophn1, Orm2, Parp2, Pcdhb22, Phax, Pheta1,
Pim1, Pim3, Pisd-ps2, Plin2, Ppm1k, Ppp3cc, Praf2, Prdm9, Prkcq, Prkn, Proca1, Psd4, Ptrh1, Pxmp4, Raet1e, Ralgps2, Rhbdd3, Ripk3, Rnf144b, RP23-281F13.1, Rpl15-ps6, Rpusd4, Saa1, Saa2, Saa3,
Cd36, Sdc4, Sema6b, Septin1, Serpinb9, Aig1, Slc25a24, Slc25a33, Slc25a34, Slc27a2, Sat2, Slc41a2, Slc45a3, Slc46a1, Slc4a4, Smco4, Smyd1, Spata7, Spry4, St6gal1, Sult2a7, Supt3, Syt3, Tacc2, Tap1,
Tbc1d30, Tceal8, Ten1, Tgoln1, Tgtp1, Tjp3, Tlcd5, Tmem140, Tmem175, Tmem220, Tmem35b, Tmem8b, Trim5, Trit1, Trmo, Trpm4, Ttc8, Txnip, Ubb, Ubd, Ube2l6, Usp18, Vamp5, Vmn1r65, Vnn1,
Wdr31, Wdr83os, Wrap53, Xaf1, Yipf2, Zbed3, Zbed6, Zbp1, Zbtb16, Zbtb5, Zfp113, Zfp14, Zfp182, Zfp28, Zfp438, Zfp524, Zfp563, Zfp658, Zfp661, Zfp709, Zfp775, Zfp784, Zfp939, Zfp995, Zkscan6

Down-regulated or lower (250):
4921513D11RIK, A330044P14RIK, Acly, Acss2, Ada, Adam23, Adm, Aebp1, Ajuba, Akap12, Akap8, Alkbh4, Amigo3, Ankib1, Ankrd9, Anks4b, Aqp1, Ar, Armc7, Atf3, B230219D22Rik, Bag3, Bcl6b, Bhmt1b, Blnk,
Bmp2, Btaf1, Btg3, Bysl, Cabyr, Camk4, Carmil1, Ccdc122, Ccdc86, Cchcr1, Ccnd2, Ccnyl1, Cd300lg, Cd55, Cdca4, Cdh5, Cfap418, Cfap43, Cfhr3, Chd1, Clasp2, Cnn2, Col13a1, Cpsf2, Cry1,
Csrnp2, Cth, Cyp51, Cyp7a1, Cyyr1, Dbf4, Ddx19b, Dgkq, Dhx29, Dido1, Dnase1l3, Dpy19l3, Dync2i1, Dynlt1c, Dzip3, Edrf1, Ehd3, Elovl6, Eml1, Etnppl, Exoc5, Ezr, Faap100, Fam117a, Fam135a,
Fam20c, Fam241a, Fasn, Fbxo30, Fcer2a, Fcgr2b, Fdft1, Fdps, Flt1, Frmd4a, Gapdhrt, Gga3, Gimap6, Gja1, Glcci1, Gm10359, Gm12671, Gm14387, Gm14421, Gm2451, Gm28036, Gm4366, Gm4735, Gpc1, Gtf2e1,
H3c15, Hamp, Hba-a1, Hba-a2, Hbb-bs, Hbb-bt, Hcrtr2, Hipk2, Hmgcr, Homer2, Hsd17b7, Hsf4, Idi1, Iffo1, Igfals, Igfbp5, Ihh, Impdh1, Insig1, Ints6, Jdp2, Jph1, Kcnk5, Kcp, Kdm8,
Kdr, Kif26a, Kpna2, Lbr, Lcor, Ldlr, Lig4, Lmbrd2, Lnx2, Lpcat1, Lrrk2, Lss, Mcm9, Med12l, Meis2, Mex3d, Mid1ip1, Mrc1, Msmo1, Mtss2, Mvd, Nav1, Ncoa7, Nfe2l2, Nfkbiz,
Nin, Noct, Nos3, Nrarp, Nsdhl, Nup58, Nup62cl, Otud1, Pafah1b2, Pcdh12, Pcsk9, Pde12, Pde4b, Pdik1l, Per1, Per2, Pgk1-rs7, Phf23, Phldb1, Pip5k1a, Pira2, Plekhg1, Plxnc1, Pofut4, Ppp1r10,
Pprc1, Prickle1, Ptges3-ps, Ptprb, Purg, Ralgps1, Rasgrp3, Rasip1, RP23-316L10.2, Rps13-ps1, Rps4l, Rps6ka5, Scarf2, Scyl3, Sema3d, Sema6a, Sftpa1, Shb, She, Simc1, Slc20a1, Slc37a2, Slc39a4, Slc4a7, Slx4,
Snn, Snx22, Snx29, Specc1, Sqle, Srgap3, St6galnac4, Stard4, Stk38l, Tada2b, Tecpr2, Tek, Tent4a, Tfpi, Tfrc, Tgm1, Tiam2, Tmem41b, Tmem50b, Tmem88, Togaram1, Trappc10, Trmt13, Tuba1c, Tuba4a,
Tube1, Tubgcp5, Ugdh, Ugt1a5, Ugt2b1, Urad, Urb1, Ushbp1, Usp38, Vps13a, Vsir, Wdr62, Whamm, Zbed6, Zbtb47, Zfp1003, Zfp281, Zfp445, Zfp54, Zfp595, Zfp654, Zfp74, Zfp772, Zfp966, Zrsr2-ps1
